Entrainment Binds Higher Order GSE115244 7
Mus musculus, Enrichr library RNAseq Automatic GEO Signatures Mouse

Study: GSE115244
Set type: genes differentially expressed between conditions of a GEO RNA-seq study

Up-regulated or higher (250):
Edem1, Sdcbp, Icam1, Btk, Ywhaq, Coro1a, Sh3tc1, Cfh, Socs3, Ifi206, Dcxr, Ifnar2, Slamf8, Ppt1, Tgfbr2, Itgb5, Abca9, C1qc, Cdc42, Ly6e, Ftl1, Stx7, Adgre1, P2ry13, Coro1b,
Tpm3, Grn, Trem2, Nucb1, Pmp22, Tmem221, Klhl6, Stat6, Psmb9, Lair1, B2m, Ccl4, Serinc3, P4hb, Sh3glb1, Ctsz, Plek, Rap1b, Capza1, Pon3, AI467606, Cyth4, Psmb8, Slc39a4, Cttnbp2nl,
Tm9sf3, Ucp2, Gns, Cyba, Rps18, Tnfaip8l2, Gch1, Iigp1, Themis2, Phf11b, Tpp1, Actr3, Lgmn, Fgl2, Ankrd13a, Msn, Arl6ip1, Nek7, Ctsb, Clic1, Tgfbr1, Oas1a, Il2rg, Itgam, Atf3,
Gdi2, Fth1, Arpc4, Sft2d1, Amfr, Scamp2, Hmgb1, Cd83, Camk1, Fam167b, Man2b1, Sparc, H2-D1, Rab1a, Selenof, Cd9, Ccl3, Fcrl2, Osm, Wfdc17, Csf1r, Ugt1a7c, Epb41l2, Sqstm1, Tmed7,
Arhgdib, H2-Ob, Snx5, Pycard, Lamp1, Hexa, Ly86, Zfp36, H2-Q5, Eef1a1, Hnrnpf, Fcgr2b, Tlr2, Itm2b, Ptprc, Abhd12, Ncf4, Asah1, Tapbp, Pdia3, Cxcl10, H2-K1, Fuca2, Cd68, Itgb1,
Sp140, Cd52, Olfml3, Spi1, Sgpl1, Cyrib, Tram1, Capza2, Capzb, Gm10273, Cd81, Ifngr2, Adam17, Ptpn6, Ang, Ubc, Daglb, Shisa5, Gbp2, Gpr84, Ctsd, Edem2, Adipor1, Il10rb, Adam15,
Cd14, Lman2, Rab11b-ps2, Tap2, Ppia, Rpn2, M6pr, Il1a, Tbxas1, Sh3bgrl3, Prdx1, Unc93b1, Slc11a1, Lyn, Arpc1b, Trf, Cd209f, Cmtm6, Ifi211, Cd48, Marcks, Ccl12, Gm10123, Arhgap9, Bco2,
Tlr13, Arpc5, Plxdc2, Actg1, Prkcd, Serpine2, Tnf, Ldha, Atp6ap1, Serp1, Mafb, Sirpa, Inpp5d, Tmed2, Mertk, Lhfpl2, Laptm5, Jund, Cd300c2, Timp2, Ccrl2, Psap, Limd2, Rac1, Clec5a,
Cnbp, Rhog, Stt3a, Nfkbiz, Ncf1, Anxa3, Cx3cr1, Aif1, mt-Nd4l, Pacsin2, Ctsl, Actb, Ctsc, Rnf130, Fcer1g, Rnase4, C1qb, Golm1, Tlr12, Efhd2, Cst3, Slc3a2, Bst2, Nfe2l2, Sema4d,
H2-M3, Hexb, Ctsa, Smim3, Rhoa, Slc29a3, Vav1, Cd84, Jun, Arpc2, Rnaset2b, Saraf, Lamp2, H2-Oa, Creg1, Rab20, Tyrobp, Sgk1, Ppib, Ctss, Tmsb4x, C3ar1, Nfkbia, Cd37, Pld4

Down-regulated or lower (250):
2310022A10Rik, 4933427D14Rik, 5730522E02Rik, Aak1, Dcc, Abcc8, Abcg4, Adamts3, Adgrb3, Ahi1, Amer3, Ank3, Ankrd12, Ano3, Arfgef3, Armcx4, Arpp21, Asxl3, Atp2b2, Atp2b3, Bco1, Birc6, Bltp1, Bsn, C77370,
Cachd1, Cacna1e, Cacna2d3, Cacng7, Cadps, Camk2a, Camk2b, Camta1, Cckbr, Cdh12, Cdh13, Cdh18, Cdon, Cep126, Cfap69, Chd3, Chd6, Chl1, Chrm3, Chrna4, Chsy3, Clvs1, Cnnm1, Cntn5, Cntn6,
Cntnap4, Cntnap5b, Cntnap5c, Col19a1, Col24a1, Crhr1, D430041D05Rik, Dact2, Dhcr24, Disp2, Dlg1, Dmxl2, Dscam, Dst, Dync1i1, Elavl2, Entrep2, Ep400, Epb41l1, Erbb4, Fam135b, Fat4, Fbn1, Fcrl6, Fhod3,
Fmn2, Fnbp1l, Fras1, Fzd3, Gabbr1, Galnt18, Ggt7, Gm10118, Gm11242, Gm14391, Gm17131, Gm17132, Gm29013, Gm42669, Gm42927, Golgb1, Gpr61, Gpr85, Gprin1, Gria4, Grik1, Grik2, Grin2a, Grip1, Grip2,
Grm5, Grm8, Gucy1a2, Gucy1b1, Has1, Has3, Hectd4, Herc1, Hmgcll1, Hook1, Hs6st3, Htr5a, Htt, Huwe1, Ice1, Igfn1, Igsf21, Il1rapl1, Iqsec1, Islr2, Itga3, Itga8, Itpr1, Jakmip2, Jph1,
Kalrn, Kcnd2, Kcnh5, Kcnt1, Kctd16, Kidins220, Kif26b, Klhl34, Kmt2a, Kmt2d, Lmtk3, Lrch2, Lrfn2, Lrp13, Lrrc7, Luc7l3, Map3k13, Me3, Mical3, Mink1, Morc2b, Mpdz, Mrtfb, Myef2, Myo5b,
Mypn, Nbea, Neurod2, Nopchap1, Ntrk3, Nxph1, Nyap2, Opcml, Or2h1b, Osbpl6, Pakap, Pam, Pcdh11x, Pcdh15, Pcdha12, Pcdha5, Pcdha6, Pcdha9, Pcdhac1, Pcdhac2, Pcdhb16, Pcdhb20, Pcdhb21, Pcdhb9, Pcsk1,
Pde1a, Pde9a, Pecam1, Pgr, Phactr1, Pitpnm3, Plxna2, Ppfia2, Ppip5k1, Ptchd4, Ptpn3, Ptprd, Ptprn2, Ptprs, Pxdn, R3hdm1, R3hdm2, Rabgap1l, Rad51ap2, Radil, Ralyl, Reln, Rgs8, Rimbp2, Rtl1,
Scn3a, Scrt1, Setd5, Shank1, Shisa9, Slc1a2, Slc44a5, Slitrk1, Slitrk5, Smarca1, Snhg11, Sobp, Spag6l, Spata31f1b, Spata31f1d, Sptan1, Sptbn1, Sptbn4, Srrm2, Sstr3, Strbp, Syne1, Syt16, Syt2, Syt6,
Tchh, Tenm2, Tet2, Tlcd3b, Tmem145, Tmem179, Tmem200a, Tmem63c, Tmem72, Trank1, Trpc3, Trpc5, Trpc6, Ubr5, Unc80, Usp13, Usp34, Xirp2, Ylpm1, Ypel4, Zdbf2, Zdhhc22, Zfc3h1, Zfp462, Zkscan16
